Organism: Homo sapiens
Source: Harmonizome dataset NIBR DRUG-seq U2OS MoA Box Gene Expression Profiles
Set type: drug perturbation
Association: gene-drug perturbation associations by differential expression of gene following drug perturbation
Measurement: gene expression by RNA-seq

Increased expression (115):
- HMGA1 (high mobility group AT-hook 1)
- FKBP1A (FKBP prolyl isomerase 1A)
- TIMP1 (TIMP metallopeptidase inhibitor 1)
- KRT81 (keratin 81)
- IGFBP6 (insulin like growth factor binding protein 6)
- MFSD2B (MFSD2 lysolipid transporter B, sphingolipid)
- KRT8 (keratin 8)
- UPP1 (uridine phosphorylase 1)
- RPL18A (ribosomal protein L18a)
- KRT18 (keratin 18)
- TGM2 (transglutaminase 2)
- SNX8 (sorting nexin 8)
- RNF187 (ring finger protein 187)
- COX8A (cytochrome c oxidase subunit 8A)
- NDUFA11 (NADH:ubiquinone oxidoreductase subunit A11)
- SNRPB (small nuclear ribonucleoprotein polypeptides B and B1)
- NDUFB10 (NADH:ubiquinone oxidoreductase subunit B10)
- RPS15 (ribosomal protein S15)
- C12orf57 (chromosome 12 open reading frame 57)
- ATOX1 (antioxidant 1 copper chaperone)
- EIF4EBP1 (eukaryotic translation initiation factor 4E binding protein 1)
- CDC20 (cell division cycle 20)
- ELF3 (E74 like ETS transcription factor 3)
- EFHD2 (EF-hand domain family member D2)
- EIF5AL1 (eukaryotic translation initiation factor 5A like 1)
- RPL37A (ribosomal protein L37a)
- TINAGL1 (tubulointerstitial nephritis antigen like 1)
- GALE (UDP-galactose-4-epimerase)
- DHRS3 (dehydrogenase/reductase 3)
- DDIT4 (DNA damage inducible transcript 4)
- BLVRB (biliverdin reductase B)
- S100A2 (S100 calcium binding protein A2)
- GSTP1 (glutathione S-transferase pi 1)
- RPS5 (ribosomal protein S5)
- NDUFA3 (NADH:ubiquinone oxidoreductase subunit A3)
- CIB1 (calcium and integrin binding 1)
- ZNRD2 (zinc ribbon domain containing 2)
- PSMB3 (proteasome 20S subunit beta 3)
- AP2S1 (adaptor related protein complex 2 subunit sigma 1)
- SRMS (src-related kinase lacking C-terminal regulatory tyrosine and N-terminal myristylation sites)
- FAU (FAU ubiquitin like and ribosomal protein S30 fusion)
- RHOF (ras homolog family member F, filopodia associated)
- CCT7 (chaperonin containing TCP1 subunit 7)
- UBE2C (ubiquitin conjugating enzyme E2 C)
- KCTD15 (potassium channel tetramerization domain containing 15)
- SSR4 (signal sequence receptor subunit 4)
- ROMO1 (reactive oxygen species modulator 1)
- RPL28 (ribosomal protein L28)
- POLR2E (RNA polymerase II, I and III subunit E)
- MDFI (MyoD family inhibitor)
- ACOD1 (aconitate decarboxylase 1)
- GUK1 (guanylate kinase 1)
- RPLP2 (ribosomal protein lateral stalk subunit P2)
- UBC (ubiquitin C)
- RPL15 (ribosomal protein L15)
- YDJC (YdjC chitooligosaccharide deacetylase homolog)
- EXOSC4 (exosome component 4)
- PDLIM4 (PDZ and LIM domain 4)
- MICOS13 (mitochondrial contact site and cristae organizing system subunit 13)
- UQCC3 (ubiquinol-cytochrome c reductase complex assembly factor 3)
- LTBP3 (latent transforming growth factor beta binding protein 3)
- C19orf33 (chromosome 19 open reading frame 33)
- MFAP2 (microfibril associated protein 2)
- KLK6 (kallikrein related peptidase 6)
- EHD4 (EH domain containing 4)
- SNRPD2 (small nuclear ribonucleoprotein D2 polypeptide)
- PRDX2 (peroxiredoxin 2)
- ECI1 (enoyl-CoA delta isomerase 1)
- MDK (midkine)
- IPO4 (importin 4)
- DNLZ (DNL-type zinc finger)
- SDC4 (syndecan 4)
- VPS51 (VPS51 subunit of GARP complex)
- SH3GLB2 (SH3 domain containing GRB2 like, endophilin B2)
- SCAND1 (SCAN domain containing 1)
- EHBP1L1 (EH domain binding protein 1 like 1)
- MLF2 (myeloid leukemia factor 2)
- RBM38 (RNA binding motif protein 38)
- TSPO (translocator protein)
- LSM7 (LSM7 homolog, U6 small nuclear RNA and mRNA degradation associated)
- SNRPA (small nuclear ribonucleoprotein polypeptide A)
- BIN3 (bridging integrator 3)
- HOXA5 (homeobox A5)
- IMPDH2 (inosine monophosphate dehydrogenase 2)
- MAPK10 (mitogen-activated protein kinase 10)
- ABHD4 (abhydrolase domain containing 4, N-acyl phospholipase B)
- CRABP2 (cellular retinoic acid binding protein 2)
- SEC61A1 (SEC61 translocon subunit alpha 1)
- RPS9 (ribosomal protein S9)
- NPC2 (NPC intracellular cholesterol transporter 2)
- HSD17B10 (hydroxysteroid 17-beta dehydrogenase 10)
- RNPEP (arginyl aminopeptidase)
- COX4I1 (cytochrome c oxidase subunit 4I1)
- YIF1A (Yip1 interacting factor homolog A, membrane trafficking protein)
- ASL (argininosuccinate lyase)
- SSNA1 (SS nuclear autoantigen 1)
- FAM89B (family with sequence similarity 89 member B)
- TIMM13 (translocase of inner mitochondrial membrane 13)
- SLC25A19 (solute carrier family 25 member 19)
- FXYD5 (FXYD domain containing ion transport regulator 5)
- KCNMA1 (potassium calcium-activated channel subfamily M alpha 1)
- SPNS3 (SPNS lysolipid transporter 3, sphingosine-1-phosphate (putative))
- WDR46 (WD repeat domain 46)
- TOMM40 (translocase of outer mitochondrial membrane 40)
- PRPF8 (pre-mRNA processing factor 8)
- DHX37 (DEAH-box helicase 37)
- NDUFA9 (NADH:ubiquinone oxidoreductase subunit A9)
- PRMT1 (protein arginine methyltransferase 1)
- BOP1 (BOP1 ribosomal biogenesis factor)
- BCL7C (BAF chromatin remodeling complex subunit BCL7C)
- THOC6 (THO complex subunit 6)
- POLR2F (RNA polymerase II, I and III subunit F)
- RNF145 (ring finger protein 145)
- ARL2 (ARF like GTPase 2)
- CD81 (CD81 molecule)

Decreased expression (253):
AMIGO2, MRPS6, S100A10, DDA1, BZW1, DHRS2, ARPC5, RPS20, STAT1, GNAS, CCT2, BMP5, PTRH2, TUBB6, RPL4, NME1-NME2, MAGEA6, CLPTM1L, HNRNPA2B1, MRFAP1, REXO2, YBX1, MYL12A, NNMT, POTEF,
RPS27A, SBDS, PDF, PNMA1, RBPJ, RPL9, SARAF, PSAT1, STK16, EEF1A1, TBC1D20, TPT1, ATG3, SNAPC5, ZNF410, TMEM14A, GRHPR, UBE2A, EEF1B2, ID1, ARF6, DMWD, EFEMP1, ANXA5, PDCD6IP,
RBM4B, TMEM45A, PPP1R10, SPPL2A, ISCA2, CCNA2, OIP5, HNRNPH3, DDX5, SLC25A4, LRRC42, TNS1, PCBP1, OAF, TMPO, SRSF3, SYNGR3, HNRNPD, LTO1, FSTL1, TMED10, COA3, ATP5PB, LMCD1, ANAPC7,
FLRT2, STAMBP, NSG1, TCF12, TWF1, SSR1, ATMIN, ARMC10, MTHFD2, RPS4X, COX17, CITED2, SETD7, CLTC, ZBTB20, NLRP2B, CCT5, YBX3, TSLIG3A, RPS8, PGK1, COX5A, SOD2, RPS23, PRAME,
BNIP2, RCL1, HINT1, TXNRD1, ERH, PXDN, TAF7, HMGN1, PPP2CB, LAMTOR5, MAPK1, SDF2L1, PCLO, RNF115, MCCC2, SNX1, STOM, RPL26L1, RETREG3, NMRK1, ATP5PO, TRIR, NTAN1, MICU1, NDN,
TMEM106C, RIMKLB, DHX33, CDPF1, DSN1, NOL3, KDELR2, NOMO2, RPL27A, MND1, RPS3A, RNF34, RPL34, NOLC1, HSBP1, RPS12, TARDBP, ATP6AP1, MAP1B, MLLT10, RAN, SRSF9, ARRB2, LIN37, NADK,
ZWINT, GHITM, B3GALNT2, POLR2K, RPL7, DYNLL1, TNFAIP1, STMN1, IGBP1, ATP5MC3, EIF1, THOC3, NCOR1, HSPA1A, RPL12, SOX17, CNIH1, RAB2A, TMEM43, VMP1, SUB1, RPL23A, NPTN, CRYAB, S1PR3,
ATG16L1, CRLF3, MAF, CDK2AP1, DHX9, NEK7, YEATS2, HNRNPA1, RHEB, MUS81, VPS11, MPLKIP, OTULINL, ACSL1, WASHC2A, CALM1, ATP5F1E, ZNF207, MCM3AP, TVP23C-CDRT4, CREM, SMU1, FEN1, EIF3F, NFKBIA,
TOR2A, OGA, PRPS2, TENM3, FBRSL1, SEC11C, HACD3, RPL22, CCDC74B, EIF4G2, DNPEP, KANK1, TOMM7, RTN4, BTN3A3, PGM1, ZFP64, MTCH1, TM2D3, WSB1, SAP18, KIF7, YTHDF3, FAM185A, TLNRD1,
PALLD, ORC6, ZNF706, BEST1, TBC1D31, SLC25A5, EID1, RNASE1, TRA2B, CCDC85C, CCNQ, PURB, COMMD3, TUBB4A, EIF4EBP2, RNF11, PCYOX1, TCERG1, MAGED1, ZNF620, SLC20A2, SDC2, LSM1, C14orf119, SETD3,
TMEM126A, NEFL, ILF2

Gene list: AB-70-GR31_10uM
Dose=10uM, Alitretinoin, ABCA1 Expression Enhancers;Retinoid RAR Agonists;Retinoid RXR Agonists targeting ABCA1, RARA, RXRA (Novartis, 449171)
Link: https://pubchem.ncbi.nlm.nih.gov/compound/449171
